Organism: Homo sapiens
Source: Harmonizome dataset Tahoe Therapeutics Tahoe 100M Perturbation Atlas
Set type: drug perturbation
Association: gene-drug perturbation associations by differential expression of gene following drug perturbation
Measurement: gene expression by RNA-seq

Increased expression (100):
ERBB2, LPP, ACTG1, FNDC3A, CATSPERB, THSD4, CEMIP, PDLIM5, INSR, S100P, ZBTB20, ALCAM, NEDD4L, AGAP1, NTN4, GRB7, RPS3, GULP1, ZHX2, NCOA3, DSPP, NHS, SRCIN1, HSPA8, FBXL20,
TRPC4AP, JAK1, ITCH, AKAP9, SQSTM1, MLPH, KIF1A, BACE2, TBC1D8, SP100, ABTB2, KLHL24, HNRNPU, INPP4B, RGS6, PLCB1, PTPRK, PPP6R3, TRIO, ATP8B1, MYH9, ANKRD36C, NDUFAF6, MACF1, DNAH5,
TENM2, MED13L, LHFPL2, MAPK4, TUFT1, SLC22A23, MBOAT1, SYNE2, CTNND1, GCC2, KRT18, ARIH1, TBC1D15, CENPF, DUSP16, NEK7, SAMD12, RGS7, PTPRN2, GOLGB1, SMYD3, PPP1R15A, ADGRG6, TPR, NFAT5,
CTTN, VCL, BCAS3, TPT1, MSI2, DHRS2, TOX3, GMDS, ARRB1, FMNL2, HUWE1, AKAP13, SEPTIN9, RABGEF1, INTS6, TGFBR1, CAPN8, PAWR, BAZ1A, ST3GAL1, PDE10A, NIPBL, TBL1X, PCM1, APP

Decreased expression (100):
RPL23, RPL19, ZMYND8, GAPDH, ASPH, YWHAB, SCD, TMSB10, ACACA, FTH1, HSP90AA1, S100A9, HMGCS1, S100A8, CALM1, MT2A, OSMR, RPL35A, ERO1A, RPS6KA3, ACSS2, PTMA, TSC22D2, TMEM165, NDRG1,
PABPC1, PGK1, LOC112694756, GSK3B, CCND1, NUCKS1, S100A14, IGFBP5, PPDPF, RPL35, RNF19A, TMEM123, RPS6, P4HB, RARRES1, MUC6, ABCC3, PFN1, ENO1, ANXA2, CCNI, DTNA, RPS19, RPL8, TXNRD1,
MDK, MYL12B, NAMPT, RPLP1, DYNLRB1, S100A6, RPL32, GNAS, FADS2, CDH15, LDHA, KDM2A, LY6E, PSMB3, TMSB4X, RPL27A, P4HA1, MARCKS, ADNP, UGCG, TMBIM6, EIF1, IFI6, ZFP36L1, PKM,
SREBF2, HSPD1, SLC38A1, SERF2, TAX1BP1, RRBP1, COX8A, FASN, ZNF217, FDFT1, CDK12, KRT19, HLA-C, RPL30, ELL2, POTEF, AREG, RIMS2, BBX, COXFA4, ITGA2, ATP5F1B, NF1, SERPINB4, TPI1

Gene list: 4EGI-1_BT-474
4EGI-1 perturbation in BT-474 cell line (Tahoe Therapeutics)
